5-Methylhydantoin
Homo sapiens, Enrichr library LINCS L1000 Chem Pert Consensus Sigs

Set type: genes differentially expressed after treatment with a drug or compound
Resource: https://maayanlab.cloud/sigcom-lincs/#/Download

Up-regulated or higher (249):
ABAT ACSL1 ADCY1 ADGRG2 ADH1B AGPAT5 AGR2 AHSG AKAP8L ALB ALCAM ANOS1 APMAP APOD APOH ARID4B ASPH ATP2A3 ATP6V1D BAZ1A BAZ2B BCHE BLNK BMI1 BMPR1A
BTG3 C1QTNF3 C7 CAB39 CALD1 CARMIL1 CAV1 CCN1 CD200 CDC20 CDCA4 CEBPA CES1 CETN2 CFH CHKA CHN2 COL10A1 COL6A3 COLEC12 CPE CRIP1 CSRP1 CUL3 CUX2
CXADR CXCL8 DAAM1 DCN DCT DEGS1 DHRS2 DHRS9 DLG5 DNAJC12 DPYSL2 DPYSL3 EFNA1 ELK3 EMP2 ENOPH1 ENPP1 EPYC F13A1 F2R F2RL1 FABP1 FAM13A FAP FBN1
FCGBP FILIP1L FLNB FOXF1 FXYD6 GAS1 GHR GLIPR1 GMPS GOLGA8A GOLGA8H GPA33 GPM6A GPRC5A GPX1 GREB1 GREM1 HAT1 HEPH HOXB6 HSD17B6 IFI44L IFIT1 IFT57 IGF2BP3
IGFBP5 IKZF1 IL1R1 IL1RAP INHBA IQGAP2 IRS1 ISG15 ITM2C JMJD1C KAT6B KLHL23 KRT20 L1TD1 LAMA2 LAMB1 LGALS1 LMO2 LMO3 LRP4 LRRFIP1 LY86 MAP7 MCUB ME2
MMP11 MPDZ MRPS16 MS4A4A MS4A6A MT1E MT1F MT1H MT1HL1 MT1M MX1 MYH10 NAIP NANOG NAT1 NAV3 NDN NKX2-2 NNMT NOTCH2NLA NPTX2 NPY1R NR2F1 NRCAM NVL
NXN OAS1 OLFML3 OPHN1 OSR2 PAK6 PALLD PAN2 PAXBP1 PBX1 PCCB PDGFRA PDLIM3 PDZD2 PDZRN3 PEG3 PHLDA2 PIP PLA2G2A PLAT PLAU PLSCR3 PLSCR4 PLXNC1 PMEL
PNISR PON3 PPP3CA PTBP2 PTGER3 PWP1 RAMP1 RARRES2 RBP1 REEP1 RFX5 RGS16 RGS17 RGS2 RHOBTB3 RNF144A RNH1 RPS6KA1 RTN2 SAMD4A SCD5 SCG5 SCGB2A2 SCNN1A SCUBE2
SDC2 SERPINA5 SFRP1 SGCE SH3BGRL SLC12A2 SLC20A1 SLC24A3 SLC26A3 SLC27A3 SLC38A1 SLC43A3 SLK SMAD3 SMARCA5 SOX11 SPARCL1 SPATS2L SPOCK1 SPON1 SRGN SRPX ST6GAL1 SYNE2 SYT1
SYT17 TAB2 TENT5A TEX10 TF TGFBI TGFBR2 TGFBR3 TIMP3 TMEM100 TMSB15A TMT1A TOP2B TOX3 TPD52 TRPM4 TSPAN8 TYRP1 UGT2B17 UST VCAN VCL WDR26 ZNF721

Down-regulated or lower (245):
BPGM, CMPK1, CXCL14, RASGRP1, TLK2, DSG3, S100A2, CXCL13, CHST2, ASNS, ADM, RAD23B, DCUN1D4, CCR5, KRT14, SRC, RHCG, TAL1, CRIM1, GALNT6, SPRR1B, SLC3A1, SSBP3, EIF2AK3, OAT,
GTPBP8, LGALS2, AKR1B1, MGAM, RCBTB2, SOX9, IL1RN, EPHX1, PPP1R15A, TXN, GZMB, CYP1B1, ITGBL1, TACSTD2, S100A9, PGGHG, CLC, SLAMF7, TALDO1, GPI, CDC14B, AZU1, G6PD, FGR, INSIG1,
NQO1, NES, SPRR1A, CAMKK2, FBXW2, NT5DC2, ANXA1, CSF2RB, KRT15, BTG1, PTN, HLA-B, CLU, TMEM140, LMO4, TNPO2, NDFIP1, SLC3A2, XCL1, PPBP, S100A12, GLUL, FARSA, IDO1, GGH,
CALML3, ABCC4, CSTA, GRAMD4, PIR, NRIP3, FMO1, NDRG2, FXYD2, MTCL1, S100A8, GCLM, RXRA, MME, RAD23A, RAB14, YWHAH, BIN2, DEFB1, DENND1B, PPM1H, DMTN, CYP51A1, MUC5AC, FCER1A,
CA12, SNCA, KRT17, ACP2, SERPINB4, DKK1, COXFA4L2, RGCC, ANPEP, FKBP1A, SHMT2, ERAP1, COBLL1, EPHX2, SORBS2, PPFIBP2, BSG, TP63, PRPF4, TPD52L1, ACP5, IFRD1, KLF13, NDRG1, LY6D,
MCOLN1, KCNAB2, PIN1, KAZN, VTCN1, CRYAB, NR1H2, ACTB, JAG1, SLC7A1, MBNL2, KRT13, NOTCH3, BAG3, CYP1A1, TCEA2, NCSTN, CXCL9, LAPTM4B, AK4, FOXC1, PYCR1, BTBD2, SLC47A1, SLC7A7,
ZEB2, RETREG1, PITX1, DEPP1, IL32, RIDA, GABARAPL1, SLC4A1, GNLY, EFEMP1, C5AR1, DNAJA3, SELL, CRCT1, G3BP1, WBP2, IFI27, MMP12, AHSP, SPRR3, NHERF1, LTF, JCHAIN, LGALS3, PRDX4,
F3, CYP27A1, PRR7, SIK1, S100A11, XPOT, CYB5A, HMOX1, CHIT1, AKAP1, PFKFB3, MAP3K7CL, PDK2, CA9, SIX2, CA2, PKM, GANAB, FBXO3, STK38L, QTRT1, NQO2, GNG11, SLC6A8, CHAC1,
MMP9, KRT6B, PSPH, ATP1A1, ABHD4, FECH, PI3, TRPV2, P3H2, RCN1, HBD, GABRP, STC2, KRT6A, ZNF395, ELF5, MRPS2, KRT5, HLA-DQA1, CYTIP, NTRK2, EML3, AQP3, GAL3ST1, CHI3L1,
NMRK1, APOBEC3A, OLFM4, PDZK1IP1, GSTP1, DNTTIP2, EREG, PLXNA1, PGD, TBXA2R, DLX5, KRT16, ITGAE, MKNK1, RNF6, IL2RG, ZFAND5, CD2, FGFR3, GATM
